# PDE-9i

Organism: Homo sapiens
Source: Enrichr library Proteomics Drug Atlas 2023
Set type: proteins whose abundance changes after treatment with a compound
Resource: https://www.nature.com/articles/s41587-022-01539-0

Up-regulated or higher (145):
CDCA7, SPAG5, GMNN, OIP5, DNA2, SKA3, CEP55, KIF11, SUV39H1, CDC20, ARHGAP11A, CBX2, SLC1A1, CDC6, TK1, DTL, CKAP2, ESPL1, PRELID1, ENKD1, KIF18A, CCNB2, ECT2, DIAPH3, GPSM2,
SHCBP1, KMT5A, ZNF296, UHRF1, G2E3, DEPDC1B, RAD54B, KIF20B, PSRC1, KIF2C, ANLN, KLHL23, UBE2C, BARD1, CHAF1B, CHEK1, PCLAF, CDC7, SPDL1, KPNA2, CDCA3, HMMR, HELLS, STIL, ZNF691,
ASPM, DLGAP5, TOP2A, BIRC5, EXO1, ORC6, SGO2, CCNA1, SGO1, ZNF593, KIFC1, TYMS, ZNF483, RAD51AP1, UBE2S, DONSON, PARPBP, SACK1D, ARHGAP19, KIF20A, MIS18A, CCDC138, INCENP, FOXM1, TPX2,
BUB1B, LRR1, PRR11, VDR, AURKA, PBK, PDE9A, SAPCD2, FAM111B, BUB1, RRM2, KIF22, TYRO3, NDC80, CDKN3, SKP2, TTK, CTNNAL1, CCNE2, PLK1, KNSTRN, CCNA2, MYH7B, DMD, RFWD3,
ACTBL2, MCPH1, MYBL2, NUSAP1, PTPN18, HIPK1, RBIS, EHF, CDC25B, CDCA5, WDR76, AURKB, SYDE1, GEN1, CKAP2L, SCARA3, AXIN2, BRIP1, KNL1, OBI1, CENPE, SPC25, SLBP, NEK2, DEPDC1,
CENPF, MCM10, GTSE1, ENC1, SPC24, PTTG1, WEE1, MIS18BP1, CDCA2, MTFR2, MELK, CCNB1, CLSPN, RAD51, CDCA8, PHF19, FBXO5, MKI67, SASS6, UBE2T

Down-regulated or lower (147):
- ABHD4 (abhydrolase domain containing 4, N-acyl phospholipase B)
- ACY1 (aminoacylase 1)
- ADAMTS7 (ADAM metallopeptidase with thrombospondin type 1 motif 7)
- ADGRG1 (adhesion G protein-coupled receptor G1)
- AGPAT4 (1-acylglycerol-3-phosphate O-acyltransferase 4)
- AHNAK2 (AHNAK nucleoprotein 2)
- AKR1C2 (aldo-keto reductase family 1 member C2)
- AMACR (alpha-methylacyl-CoA racemase)
- ANKRD36 (ankyrin repeat domain 36)
- ANKS6 (ankyrin repeat and sterile alpha motif domain containing 6)
- ANO8 (anoctamin 8)
- APOB (apolipoprotein B)
- ATP5PF (ATP synthase peripheral stalk subunit F6)
- B2M (beta-2-microglobulin)
- BEND7 (BEN domain containing 7)
- BLOC1S1 (biogenesis of lysosomal organelles complex 1 subunit 1)
- BLOC1S5 (biogenesis of lysosomal organelles complex 1 subunit 5)
- BSPRY (B-box and SPRY domain containing)
- C1QTNF3 (C1q and TNF related 3)
- CAPN6 (calpain 6)
- CCDC158 (coiled-coil domain containing 158)
- CCDC91 (coiled-coil domain containing 91)
- CDK11A (cyclin dependent kinase 11A)
- CDKN1A (cyclin dependent kinase inhibitor 1A)
- CDKN1B (cyclin dependent kinase inhibitor 1B)
- CES2 (carboxylesterase 2)
- COL17A1 (collagen type XVII alpha 1 chain)
- COQ8A (coenzyme Q8A)
- CTSL (cathepsin L)
- CYP4F11 (cytochrome P450 family 4 subfamily F member 11)
- DDIT4 (DNA damage inducible transcript 4)
- DNAH2 (dynein axonemal heavy chain 2)
- DNAH5 (dynein axonemal heavy chain 5)
- DNAH6 (dynein axonemal heavy chain 6)
- DUSP5 (dual specificity phosphatase 5)
- ERG28 (ergosterol biosynthesis 28 homolog)
- F10 (coagulation factor X)
- F2 (coagulation factor II, thrombin)
- F5 (coagulation factor V)
- FAAH2 (fatty acid amide hydrolase 2)
- FAM110A (family with sequence similarity 110 member A)
- FBN3 (fibrillin 3)
- FBXL2 (F-box and leucine rich repeat protein 2)
- FBXL20 (F-box and leucine rich repeat protein 20)
- FCHSD1 (FCH and double SH3 domains 1)
- FGF2 (fibroblast growth factor 2)
- FHIT (fragile histidine triad diadenosine triphosphatase)
- FITM2 (fat storage inducing transmembrane protein 2)
- FTH1 (ferritin heavy chain 1)
- FTL (ferritin light chain)
- FUT1 (fucosyltransferase 1 (H blood group))
- GCLC (glutamate-cysteine ligase catalytic subunit)
- GDF15 (growth differentiation factor 15)
- GJB3 (gap junction protein beta 3)
- GLI4 (GLI family zinc finger 4)
- GLRX (glutaredoxin)
- GRAMD4 (GRAM domain containing 4)
- HBA1 (hemoglobin subunit alpha 1)
- HSD17B7 (hydroxysteroid 17-beta dehydrogenase 7)
- ICAM5 (intercellular adhesion molecule 5)
- IFI30 (IFI30 lysosomal thiol reductase)
- IGFBP3 (insulin like growth factor binding protein 3)
- IGFBP5 (insulin like growth factor binding protein 5)
- ITGB1 (integrin subunit beta 1)
- KDELR2 (KDEL endoplasmic reticulum protein retention receptor 2)
- KMT2B (lysine methyltransferase 2B)
- LAMB2 (laminin subunit beta 2)
- LMLN (leishmanolysin like peptidase)
- LRP10 (LDL receptor related protein 10)
- LRP12 (LDL receptor related protein 12)
- MAGEF1 (MAGE family member F1)
- MAP1B (microtubule associated protein 1B)
- MID2 (midline 2)
- MYH13 (myosin heavy chain 13)
- MYO15A (myosin XVA)
- NCAM1 (neural cell adhesion molecule 1)
- NDRG1 (N-myc downstream regulated 1)
- NIPA1 (NIPA magnesium transporter 1)
- NOTCH3 (notch receptor 3)
- NRBP2 (nuclear receptor binding protein 2)
- ONECUT2 (one cut homeobox 2)
- OSGIN1 (oxidative stress induced growth inhibitor 1)
- PBXIP1 (PBX homeobox interacting protein 1)
- PCBD1 (pterin-4 alpha-carbinolamine dehydratase 1)
- PCBD2 (pterin-4 alpha-carbinolamine dehydratase 2)
- PCDH1 (protocadherin 1)
- PCLO (piccolo presynaptic cytomatrix protein)
- PCMTD1 (protein-L-isoaspartate (D-aspartate) O-methyltransferase domain containing 1)
- PIP (prolactin induced protein)
- PLCD1 (phospholipase C delta 1)
- PLEK (pleckstrin)
- PLEKHG1 (pleckstrin homology and RhoGEF domain containing G1)
- PLEKHG5 (pleckstrin homology and RhoGEF domain containing G5)
- PTRHD1 (peptidyl-tRNA hydrolase domain containing 1)
- QTRT1 (queuine tRNA-ribosyltransferase catalytic subunit 1)
- RBL2 (RB transcriptional corepressor like 2)
- RGPD2 (RANBP2 like and GRIP domain containing 2)
- RMDN2 (regulator of microtubule dynamics 2)
- RNASE4 (ribonuclease A family member 4)
- S100A14 (S100 calcium binding protein A14)
- S100A3 (S100 calcium binding protein A3)
- SARAF (store-operated calcium entry associated regulatory factor)
- SDHAF4 (succinate dehydrogenase complex assembly factor 4)
- SERINC1 (serine incorporator 1)
- SERPINB8 (serpin family B member 8)
- SERPINE1 (serpin family E member 1)
- SH3BGRL2 (SH3 domain binding glutamate rich protein like 2)
- SLC12A4 (solute carrier family 12 member 4)
- SLC12A8 (solute carrier family 12 member 8)
- SLC16A6 (solute carrier family 16 member 6)
- SLC2A13 (solute carrier family 2 member 13)
- SLC67A1 (solute carrier family 67 member 1)
- SLC7A11 (solute carrier family 7 member 11)
- SNX25 (sorting nexin 25)
- SP140 (SP140 nuclear body protein)
- SPHK2 (sphingosine kinase 2)
- SYN2 (synapsin II)
- SYNE1 (spectrin repeat containing nuclear envelope protein 1)
- SYT17 (synaptotagmin 17)
- SYTL1 (synaptotagmin like 1)
- TECPR1 (tectonin beta-propeller repeat containing 1)
- THAP9 (THAP domain containing 9)
- TIMP3 (TIMP metallopeptidase inhibitor 3)
- TM7SF2 (transmembrane 7 superfamily member 2)
- TMC4 (transmembrane channel like 4)
- TMEM184A (transmembrane protein 184A)
- TMEM63A (transmembrane protein 63A)
- TMEM64 (transmembrane protein 64)
- TMSB10 (thymosin beta 10)
- TMUB1 (transmembrane and ubiquitin like domain containing 1)
- TNFRSF10B (TNF receptor superfamily member 10b)
- TNFRSF10D (TNF receptor superfamily member 10d)
- TNFRSF6B (TNF receptor superfamily member 6b)
- TP53I3 (tumor protein p53 inducible protein 3)
- TRIM29 (tripartite motif containing 29)
- TYSND1 (trypsin like peroxisomal matrix peptidase 1)
- ULK1 (unc-51 like autophagy activating kinase 1)
- UNC80 (unc-80 subunit of NALCN channel complex)
- UXT (ubiquitously expressed prefoldin like chaperone)
- VGF (VGF nerve growth factor inducible)
- XRCC5 (X-ray repair cross complementing 5)
- YDJC (YdjC chitooligosaccharide deacetylase homolog)
- ZC3H10 (zinc finger CCCH-type containing 10)
- ZC3H12C (zinc finger CCCH-type containing 12C)
- ZG16B (zymogen granule protein 16B)
- ZNF175 (zinc finger protein 175)
- ZNF532 (zinc finger protein 532)
